# LJP006 MCF10A 3H-XMD-1150-0.12

Organism: Homo sapiens
Source: Enrichr library LINCS L1000 Chem Pert
Set type: genes differentially expressed after treatment with a drug or compound
Resource: https://clue.io/

Up-regulated or higher (28):
- COL3A1 (collagen type III alpha 1 chain)
- TBX2 (T-box transcription factor 2)
- CSRP2 (cysteine and glycine rich protein 2)
- INSR (insulin receptor)
- E2F2 (E2F transcription factor 2)
- DNAJB1 (DnaJ heat shock protein family (Hsp40) member B1)
- CCN1 (cellular communication network factor 1)
- HLA-DQA1 (major histocompatibility complex, class II, DQ alpha 1)
- MGP (matrix Gla protein)
- ROBO1 (roundabout guidance receptor 1)
- ZNF331 (zinc finger protein 331)
- LMO2 (LIM domain only 2)
- FOXC1 (forkhead box C1)
- YWHAE (tyrosine 3-monooxygenase/tryptophan 5-monooxygenase activation protein epsilon)
- RGS5 (regulator of G protein signaling 5)
- FAM171A1 (family with sequence similarity 171 member A1)
- DCN (decorin)
- RRAGD (Ras related GTP binding D)
- ICMT (isoprenylcysteine carboxyl methyltransferase)
- PODXL (podocalyxin like)
- PIH1D1 (PIH1 domain containing 1)
- DLC1 (DLC1 Rho GTPase activating protein)
- TNFRSF11B (TNF receptor superfamily member 11b)
- ACLY (ATP citrate lyase)
- CYP1B1 (cytochrome P450 family 1 subfamily B member 1)
- LIMCH1 (LIM and calponin homology domains 1)
- TPBG (trophoblast glycoprotein)
- HSPA1A (heat shock protein family A (Hsp70) member 1A)

Down-regulated or lower (40):
ABAT, ABCG1, ADH5, AKAP7, AKR1C3, ALCAM, APOD, CASP10, CBR3, CBS, CD47, CTSS, DCLK1, DPYSL3, ERAP2, FEZ1, GBP1, GZMB, HMGA2, IGF1, LMO3, NAP1L3, NLGN4X, NPTXR, NREP,
NRIP1, PRSS23, PTGIS, RAB40B, SFRP4, SH3YL1, SLC38A1, SOX4, SPP1, SYT1, TCF4, TNFSF4, TPD52, VAMP1, ZFP36L2
